Organism: Homo sapiens
Source: Harmonizome dataset NIBR DRUG-seq U2OS MoA Box Gene Expression Profiles
Set type: drug perturbation
Association: gene-drug perturbation associations by differential expression of gene following drug perturbation
Measurement: gene expression by RNA-seq

Increased expression (15):
URGCP-MRPS24, HSP90AA1, CCT3, CD151, SERTAD1, MYL6, RNF181, C19orf33, THOC6, MRPL41, LSM7, MAGED1, RERGL, COX8A, NME6

Decreased expression (3):
CCDC6, RPL7A, MAPK1IP1L

Gene set: AB-01-UY50_0.01uM
Dose=0.01uM, 1-(4-Fluorophenyl)-4-(8-fluoro-1,3,4,5-tetrahydro-2h-pyrido[4,3-b]indol-2-yl)butan-1-one, ADRA1B antagonist;HTR1 modulator targeting ADRA1B, HTR1E, HTR1F (Novartis, 35836)
Link: https://pubchem.ncbi.nlm.nih.gov/compound/35836
